# BRD-K79259477_KIN001-265_A375_24_h_10_um

Organism: Homo sapiens
Source: Harmonizome dataset LINCS L1000 CMAP Signatures of Differentially Expressed Genes for Small Molecules
Set type: small molecule perturbation
Association: gene-small molecule associations by differential expression of gene following small molecule perturbation
Measurement: gene expression by L1000 assay

Increased expression (136):
MAP7, NEU1, SULT1A1, SHTN1, VAT1, PLPP2, CFB, TCTA, ANXA4, EPHX1, ECM1, TRIM2, PLPP1, FADS1, SVIL, RETREG1, AKR1C3, SERF2, COL21A1, OPHN1, ZCCHC24, LIMK2, SCNN1A, OSR2, ATP1B1,
CCNG2, XIST, CDK19, NEAT1, SREBF1, MSRB2, MVP, EFNA1, WDR45, DUSP1, MEIS1, CTSA, MID1, HSPB8, BEX3, OLFM4, PYGL, NSG1, TCN1, RABAC1, SOX4, PLA2G2A, FCGBP, ORAI3, PRAF2,
GAS1, SELENOP, ENO2, LIMCH1, PNN, MARCKSL1, NACC2, PHYH, PSMB8, NIPSNAP1, BEX4, HMOX1, SCAND1, HLA-E, GPX4, MXRA5, HIGD2A, MTMR11, NUPR1, WDTC1, SEMA3B, DDX17, H1-0, GALE, WDR13,
HCFC1R1, NNT, KRT19, TPP1, ATP10B, ARL8B, TSPAN31, TTC39A, MEF2C, ID4, WFDC1, MTUS1, NFKBIA, C1S, MINDY1, GABARAP, LGALS3BP, SFXN3, FXYD3, RNASE1, 1060P11.3, HMG20B, SSPN, KAZN, SPP1,
ERBB3, SQSTM1, TAX1BP3, MYLK, SLC6A8, CKB, GULP1, BHLHE41, AHNAK2, CAPN3, RRAGD, MXI1, SLC67A1, CLCN3, CREBL2, BTBD3, BIK, MAF, CEACAM6, CYFIP2, HEXIM1, CELF2, PIR, TUBA1A, ADIRF,
COBL, GPNMB, GNPDA1, KRT8, PBX3, FOXO4, ABLIM1, DDB2, BEX1, GSN, DAB2

Decreased expression (184):
AK4, ALDH1A3, AQP3, AREG, ASNS, ASPM, ATAD2, AURKA, BAG3, BAZ1A, BIRC5, BUB1, CA12, CCL5, CCNA2, CCNB2, CCNF, CD24, CDC20, CDC25A, CDC42, CDK1, CDKN3, CEMIP2, CENPF,
CENPU, CEP55, CKS1B, CKS2, CLPX, COL6A1, COL6A3, COTL1, CST7, CSTA, CXCL14, CYP1B1, CYTL1, DBF4, DEK, DEPDC1, DKC1, DKK1, DLGAP5, DSCC1, DSP, DTL, DUSP2, DUSP4, DUSP6,
ECT2, EFHD2, EGR2, EIF4EBP1, ELK3, ENC1, EREG, EZH2, FABP4, FABP5, FANCI, FEN1, FGL2, FKBP11, FOSL1, FSCN1, GGH, GINS2, GPR171, GTPBP4, GTSE1, GZMB, GZMK, H2BC8, H4C3,
HBEGF, HELLS, HJURP, HMGA2, HMGB2, HMMR, HOPX, HPRT1, HSPA8, HSPD1, HSPH1, IARS1, IER3, IGHM, IGL, IL7R, ITGB5, JCHAIN, KIF11, KIF14, KIF15, KIF18B, KIF20A, KPNA2, LMNB1,
LSM5, LTF, MAD2L1, MCM10, MCM5, MCM6, MELK, MICAL2, MKI67, MRTO4, MTHFD2, MYBL1, MYBPC1, NETO2, NFIB, NOLC1, NUSAP1, ODC1, PAICS, PAX5, PBK, PCLAF, PDLIM1, PKIA, PLAUR,
PLBD1, PLK1, PNP, POLE2, PPAT, PRC1, PRF1, RACGAP1, RAD54B, RAN, RFC2, RFC3, RGS4, RRM1, RRM2, RTN1, S100A8, S100A9, SACS, SERBP1, SFRP1, SHCBP1, SLC20A1, SLC5A3, SMC4,
SMURF2, SMYD2, SNRPA1, SNRPB, SPRR1A, SPRR1B, SPRY2, SRM, STK17A, STMN1, SYNCRIP, TACC3, TACSTD2, TCL1A, TFF3, TFRC, TGFBR2, TLR4, TMEM70, TMEM97, TMPO, TOP2A, TPX2, TRAC, TRBC1,
TRIP13, TTK, TUBA4A, TYMS, UAP1, UBE2C, VRK1, YKT6, ZWINT
